salsolinol-4232
Homo sapiens, Harmonizome dataset CMAP Signatures of Differentially Expressed Genes for Small Molecules

Set type: small molecule perturbation
Association: gene-small molecule associations by differential expression of gene following small molecule perturbation
Measurement: gene expression by microarray

Increased expression (99):
- ADAMTS8 (ADAM metallopeptidase with thrombospondin type 1 motif 8)
- AKT2 (AKT serine/threonine kinase 2)
- ALDH3B2 (aldehyde dehydrogenase 3 family member B2)
- ALDOB (aldolase, fructose-bisphosphate B)
- AP4S1 (adaptor related protein complex 4 subunit sigma 1)
- APOH (apolipoprotein H)
- ARL14 (ARF like GTPase 14)
- BMP7 (bone morphogenetic protein 7)
- BTF3P11 (basic transcription factor 3 pseudogene 11)
- C1S (complement C1s)
- CABP1 (calcium binding protein 1)
- CAPN9 (calpain 9)
- CASP1 (caspase 1)
- CASP10 (caspase 10)
- CDK13 (cyclin dependent kinase 13)
- CDK20 (cyclin dependent kinase 20)
- CEACAM7 (CEA cell adhesion molecule 7)
- CEP164 (centrosomal protein 164)
- CLEC1A (C-type lectin domain family 1 member A)
- COL3A1 (collagen type III alpha 1 chain)
- COL4A6 (collagen type IV alpha 6 chain)
- CRHR2 (corticotropin releasing hormone receptor 2)
- CSF2RA (colony stimulating factor 2 receptor subunit alpha)
- DMBT1 (deleted in malignant brain tumors 1)
- DNAI7 (dynein axonemal intermediate chain 7)
- DUSP1 (dual specificity phosphatase 1)
- ERGIC3 (ERGIC and golgi 3)
- EVI2B (ecotropic viral integration site 2B)
- FCAR (Fc alpha receptor)
- GAP43 (growth associated protein 43)
- GJD2 (gap junction protein delta 2)
- GPC3 (glypican 3)
- GRM7 (glutamate metabotropic receptor 7)
- HABP4 (hyaluronan binding protein 4)
- HOXA7 (homeobox A7)
- HOXB1 (homeobox B1)
- HPX (hemopexin)
- ICA1 (islet cell autoantigen 1)
- IGFBP7 (insulin like growth factor binding protein 7)
- IL33 (interleukin 33)
- ITPK1 (inositol-tetrakisphosphate 1-kinase)
- JPH3 (junctophilin 3)
- KAT2A (lysine acetyltransferase 2A)
- KCNAB1 (potassium voltage-gated channel subfamily A regulatory beta subunit 1)
- KCNE1 (potassium voltage-gated channel subfamily E regulatory subunit 1)
- KIF1C (kinesin family member 1C)
- KLF12 (KLF transcription factor 12)
- KLHDC8A (kelch domain containing 8A)
- L1TD1 (LINE1 type transposase domain containing 1)
- LAG3 (lymphocyte activating 3)
- LGALS9 (galectin 9)
- LILRB3 (leukocyte immunoglobulin like receptor B3)
- LOC79999
- LRTM1 (leucine rich repeat transmembrane protein 1)
- MAGEA1 (MAGE family member A1)
- MAGEA5P (MAGE family member A5, pseudogene)
- MILR1 (mast cell immunoglobulin like receptor 1)
- MTHFR (methylenetetrahydrofolate reductase)
- NKX3-2 (NK3 homeobox 2)
- NME5 (NME/NM23 family member 5)
- NOX1 (NADPH oxidase 1)
- NPR1 (natriuretic peptide receptor 1)
- NR1H4 (nuclear receptor subfamily 1 group H member 4)
- PCDHGA3 (protocadherin gamma subfamily A, 3)
- PDE4D (phosphodiesterase 4D)
- PHLDB1 (pleckstrin homology like domain family B member 1)
- PNMA8A (PNMA family member 8A)
- POU1F1 (POU class 1 homeobox 1)
- PPP1R37 (protein phosphatase 1 regulatory subunit 37)
- PRDM9 (PR/SET domain 9)
- PRODH2 (proline dehydrogenase 2)
- PSG11 (pregnancy specific beta-1-glycoprotein 11)
- PSTPIP2 (proline-serine-threonine phosphatase interacting protein 2)
- PTBP3 (polypyrimidine tract binding protein 3)
- RAB2A (RAB2A, member RAS oncogene family)
- RAP1GAP (RAP1 GTPase activating protein)
- RET (ret proto-oncogene)
- RFXAP (regulatory factor X associated protein)
- RIMS2 (regulating synaptic membrane exocytosis 2)
- ROR2 (ROR family WNT receptor 2)
- SEMA6A (semaphorin 6A)
- SERPINB3 (serpin family B member 3)
- SLC16A3 (solute carrier family 16 member 3)
- SLC2A11 (solute carrier family 2 member 11)
- SPON1 (spondin 1)
- STC1 (stanniocalcin 1)
- SUGP1 (SURP and G-patch domain containing 1)
- SYT17 (synaptotagmin 17)
- TLK1 (tousled like kinase 1)
- TLR1 (toll like receptor 1)
- TMEM63A (transmembrane protein 63A)
- TNFRSF11B (TNF receptor superfamily member 11b)
- TP53I11 (tumor protein p53 inducible protein 11)
- TRIM3 (tripartite motif containing 3)
- TRIM49 (tripartite motif containing 49)
- VPS16 (VPS16 core subunit of CORVET and HOPS complexes)
- VPS45 (vacuolar protein sorting 45 homolog)
- ZNF219 (zinc finger protein 219)
- ZNF688 (zinc finger protein 688)

Decreased expression (98):
- ABCA3 (ATP binding cassette subfamily A member 3)
- ABTB2 (ankyrin repeat and BTB domain containing 2)
- ADTRP (androgen dependent TFPI regulating protein)
- AIM2 (absent in melanoma 2)
- AK5 (adenylate kinase 5)
- ALDH3A1 (aldehyde dehydrogenase 3 family member A1)
- ANKFY1 (ankyrin repeat and FYVE domain containing 1)
- AXIN1 (axin 1)
- CA9 (carbonic anhydrase 9)
- CASS4 (Cas scaffold protein family member 4)
- CELP (carboxyl ester lipase pseudogene)
- CLDN11 (claudin 11)
- CLEC2B (C-type lectin domain family 2 member B)
- CMKLR2 (chemerin chemokine-like receptor 2)
- CPPED1 (calcineurin like phosphoesterase domain containing 1)
- CRMP1 (collapsin response mediator protein 1)
- CUZD1 (CUB and zona pellucida like domains 1)
- CWF19L1 (CWF19 like cell cycle control factor 1)
- CYBRD1 (cytochrome b reductase 1)
- DDX6 (DEAD-box helicase 6)
- DRC4 (dynein regulatory complex subunit 4)
- EDN1 (endothelin 1)
- ELP6 (elongator acetyltransferase complex subunit 6)
- ELSPBP1 (epididymal sperm binding protein 1)
- ERMAP (erythroblast membrane associated protein (Scianna blood group))
- FAM184A (family with sequence similarity 184 member A)
- FBXL15 (F-box and leucine rich repeat protein 15)
- FGF20 (fibroblast growth factor 20)
- GABRA2 (gamma-aminobutyric acid type A receptor subunit alpha2)
- GABRP (gamma-aminobutyric acid type A receptor subunit pi)
- GBX2 (gastrulation brain homeobox 2)
- GMEB1 (glucocorticoid modulatory element binding protein 1)
- GTF2A1 (general transcription factor IIA subunit 1)
- GTF3C5 (general transcription factor IIIC subunit 5)
- HAUS6 (HAUS augmin like complex subunit 6)
- HPR (haptoglobin-related protein)
- IFIT3 (interferon induced protein with tetratricopeptide repeats 3)
- IRAK4 (interleukin 1 receptor associated kinase 4)
- IRF1 (interferon regulatory factor 1)
- JCAD (junctional cadherin 5 associated)
- KCNN1 (potassium calcium-activated channel subfamily N member 1)
- KLF13 (KLF transcription factor 13)
- KRT8P12 (keratin 8 pseudogene 12)
- LENEP (lens epithelial protein)
- LRP3 (LDL receptor related protein 3)
- LY6G6C (lymphocyte antigen 6 family member G6C)
- METTL16 (methyltransferase 16, RNA N6-adenosine)
- MMP13 (matrix metallopeptidase 13)
- MOCS3 (molybdenum cofactor synthesis 3)
- MRNIP (MRN complex interacting protein)
- MTCP1 (mature T cell proliferation 1)
- MTERF4 (mitochondrial transcription termination factor 4)
- MTSS2 (MTSS I-BAR domain containing 2)
- MYO15A (myosin XVA)
- NEAT1 (nuclear paraspeckle assembly transcript 1)
- NR3C2 (nuclear receptor subfamily 3 group C member 2)
- NUPR1 (nuclear protein 1, transcriptional regulator)
- OLFML2B (olfactomedin like 2B)
- PACS1 (phosphofurin acidic cluster sorting protein 1)
- PAK6 (p21 (RAC1) activated kinase 6)
- PCDHGB5 (protocadherin gamma subfamily B, 5)
- PGPEP1 (pyroglutamyl-peptidase I)
- PHEX (phosphate regulating endopeptidase X-linked)
- PLD2 (phospholipase D2)
- POMT2 (protein O-mannosyltransferase 2)
- PPP2R3B (protein phosphatase 2 regulatory subunit B''beta)
- PRKG2 (protein kinase cGMP-dependent 2)
- RGS17 (regulator of G protein signaling 17)
- RHOBTB1 (Rho related BTB domain containing 1)
- RIBC2 (RIB43A domain with coiled-coils 2)
- RNF122 (ring finger protein 122)
- RSPH14 (radial spoke head 14 homolog)
- RUNDC3B (RUN domain containing 3B)
- SAMD9 (sterile alpha motif domain containing 9)
- SAYSD1 (SAYSVFN motif domain containing 1)
- SCPEP1 (serine carboxypeptidase 1)
- SH3TC2 (SH3 domain and tetratricopeptide repeats 2)
- SLC16A6 (solute carrier family 16 member 6)
- SLC44A1 (solute carrier family 44 member 1)
- SLC5A2 (solute carrier family 5 member 2)
- SMARCD3 (SWI/SNF related BAF chromatin remodeling complex subunit D3)
- SYCP2 (synaptonemal complex protein 2)
- TINAGL1 (tubulointerstitial nephritis antigen like 1)
- TLR2 (toll like receptor 2)
- TMEM209 (transmembrane protein 209)
- TMEM212 (transmembrane protein 212)
- TNFSF13 (TNF superfamily member 13)
- TRAC (T cell receptor alpha constant)
- TRIM45 (tripartite motif containing 45)
- TSPAN8 (tetraspanin 8)
- UGT8 (UDP glycosyltransferase 8)
- UNC119 (unc-119 lipid binding chaperone)
- UNC93B1 (unc-93B1 regulator of TLR signaling)
- WNT1 (Wnt family member 1)
- ZNF140 (zinc finger protein 140)
- ZNF442 (zinc finger protein 442)
- ZNF675 (zinc finger protein 675)
- ZNF816 (zinc finger protein 816)
